Nimesulide-162 mg/kg in Corn Oil-Rat-Liver-1d
Rattus norvegicus, Enrichr library DrugMatrix

Set type: genes differentially expressed in rat or human cells and tissues after a compound
Resource: https://ntp.niehs.nih.gov/drugmatrix/

Up-regulated or higher (281):
Cnn3, Itih4, Ran, Rraga, Reep6, Ces1c, Bet1, Stat3, Rpl6, Apoa1, Mat1a, Tuba1b, Fkbp11, Serpina3n, Smad5, Manf, Psmc5, A2m, Hspe1, Akr7a3, Hrg, UGT1A6, Cpn1, Stap2, Ebpl,
Snrpel1, Prkd3, Dctpp1, Emc3, Plau, Timm10, Cyp3a23-3a1, Rpl23, C3, Rexo2, Pcbp1, Btf3, Bola1, Pgrmc1, Asgr1, Trim28, Clu, Pdia3, St3gal6, Asic3, Cpt1a, Rpl10a, Hmgn3, Canx, Ap2m1,
Psat1, Cyp7a1, Sdf2l1, Vtn, Shmt2, Anapc2, Rai14, Txn1, Gnpnat1, Pfdn5, Rps11, Fabp7, C1s, Nupr1, Alad, Itpa, C9, Timm23, Ddx24, Lcn2, Rps19, Gda, Ugp2, Hspa5, Ccl6,
Itih3, Slc22a1, Creld2, Srm, Tpt1, Nqo1, Cisd3, Rack1, Cxcl1, Pck2, Psmd6, Fam98a, Stmn1, Usp5, Ctsl, Cuta, Pabir1, Rpl39, Eef1b2, G0s2, Rbis, Psmd4, Tprg1l, Ghdc, Mrfap1,
Ncln, Atp6ap2, Hadhb, Tmed9, Slc27a2, Gne, Tfg, Hspb8, Immt, Rbm25l1, Dynll1, Plpp2, S100a4, Amigo3, Ptpn7, Wdr12, Cyb5a, Gsta2, Tmem97, Rps15, Ccdc86, Fth1, Abcc3, Serpina10, Rps20,
Serpina11, Larp4b, Glyatl2, Lgals8, Fndc3b, Lsr, Hikeshi, Sec23b, Tnfrsf1a, Jak3, Sec11a, LOC690257, Rps8, Yrdc, Acox2, Serp1, Tmed2, Tln2, Serpini2, Slc38a3, Rps17, Tmem147, Orm1, Psph, Tmem205,
Gsap, Creg1, Dnajb9, Ninj1, Slc3a2, Sars1, Rad23b, Gabarap, Grpel1, Ugdh, Ssr2, Nek6, Rrp7a, Cdv3l1, Smim14, Lage3, Rpl18, Rps3a, C2, Srsf11, Cp, Srxn1, Ephx1, Shfl, Eif4ebp1,
Psma4, Ccng1, Acaa1b, Pgap6, Mrps5, Sec22b, Lbp, Iars1, Spcs3, Mbl1, Kdelr2, Plaa, Copa, Perp, Gstt3, Mrpl17, Selenop, Rpsa, Rrbp1, Chac1, Eif2s1, Tubb4b, Hnrnpf, Herpud1, Nme2,
Trnt1, Rab6a, Col18a1, Stbd1, Eef2, Gars1, Atp5pb, Psmb3, Rps10, Isyna1, Psma6, Slc25a10, Spon2, Cyp2c6, Sod2, Gys2, Arf4, Ube2g2, RGD1564906, Cd302, P4hb, Yars1, Vdac2, Atp5mc1, Yipf5,
Dnajc3, Uso1, Akr1d1, Fmo5, SULT1C1, Gdi2, Gadd45a, Araf, Hprt1, Adra1b, Si, Nipsnap1, Urah, Gstm1, Gsta3, Cfl1, Slc7a12, Lman1, Sec11c, Vps51, Ubqln1, C1qbp, Nme1, Tfam, Smpd1, Rab5if,
Hspa8, Cr1l, Tram1, Sod1, Cavin3, Hmgn1, Zfp598, C4bpa, Eif3g, Lars1, S100a9, Dph3, Pgam1, Rps5, Capn15, Jade1, Erp29, Fam111a, C4bpb, Katnbl1, Myd88, Rbbp7, Kcna2, Comt, Atp5po,
Asns, Lrpprc, Npm1, Nifk, Fgb

Down-regulated or lower (319):
Aadac, Aadat, Abat, Abca8a, Abcb11, Abcc6, Abi1, Acaa2, Acadl, Acadm, Acads, Acly, Acsl1, Acsl3, Acsl4, Acsl5, Acss2, Adh1c, Adi1, Adora3, Adtrp, Ahcy, Akr1c14, Alb, Alcam,
Aldh3a2, Amfr, Ammecr1l, Anapc11, Ang, Ankrd13c, Apcs, Apoa2, Apoa5, Apoc1, Apoe, Arhgef19, As3mt, Asgr2, Aspg, Atp5f1a, Atp5f1c, Atp5mc2, Atp5mc3, Atp5mf, Avpr1a, Azgp1, Baat, Bach1, Bmal1,
Bsg, Btbd2, C1h11orf58, Ca3, Carhsp1, Ccdc126, Cd74, Cdc42, Cdc50a, Cdkn1a, Cdo1, Cebpa, Cela1, Cept1, Chka, Chmp5, Clpx, Cmpk1, Cmtr1, Cops9, Cox5a, Cpb2, Crem, Crot, Csad,
Csrp1, Cth, Ctsf, Cxcl12, Cycs, Cyp17a1, Cyp1a2, Cyp2a2, Cyp2c11, Cyp2e1, Cyp2f4, Cyp3a18, Cyp4f6, Dab2ip, Dcxr, Ddc, Depp1, Dhtkd1, Dio1, Dmgdh, Dnase1l3, Dnpep, Dpyd, Dus1l, Dynlt3,
Ebp, Echdc2, Echs1, Eci3, Ehhadh, Ei24, Eif5, Enpep, Enpp3, Ephx2, Esd, Etfb, Ethe1, Fabp1, Fads1, Fads2, Fahd2a, Fasn, Fbxo9, Fcgrt, Fcna, Fetub, Fmo1, Fmo3, Ftcd,
G6pc1, Gamt, Gbe1, Gc, Gck, Gckr, Gjb1, Gjd2, Glul, Gnb1, Gnmt, Grhpr, Gusb, Haao, Hacd2, Hacl1, Hadh, Hal, Hand1, Hao2, Hhex, Hoga1, Hp, Hpn, Hsd17b10,
Hsd17b12, HSD3B, Hsd3b7, Hspb3, Iah1, Id3, Ier2, Igfbp3, Inpp5d, Insig2, Isca2, Ivd, Khk, Kif2c, Pnp, Kynu, Lactb2, Lamp1, Lamp2, Lamtor2, Ldha, Ldhal1, Lhpp, Lias, Lipc,
LOC120101643, LOC302085, Lrp1, Lypla1, Macrod1, Maob, Map2k5, Mat2b, Mcee, Mdh2, Mfsd2a, Mgat4b, Mgmt, Mgst1, Mpc1, Mrpl15, Mrpl27, Msrb1, Mtarc1, Mtarc2, Mvd, Mxd4, Napa, Naxd, Ndufb8,
Ndufs7, Ndufv2, Nedd8, Nfe2l2, Nit2, Nlgn2, Nme3, Npc2, Nr1h3, Nr1h4, Nrep, Nsdhl, Nt5e, Nudt4, Osbpl9, Osgin1, Ostf1, Otc, Pah, Pccb, Pck1, Pebp1, Pecr, Pemt, Pitpnb,
Pkdcc, Plaat3, Plk2, Plpp3, Pmpca, Pmvk, Pnrc1, Pon1, Pon2, Popdc2, Ppa1, Ppdpf, Ppp1r3c, Ppp4r3a, Prdx4, Prelid1, Proc, Prodh1, Prodh2, Prph, Psme1, Psmg1, Pts, Pttg1ip, Puf60,
Pxmp2, Qprt, Rab11a, Rarres2, Rbp1, Rcbtb2, Retsat, RGD1309362, RGD1561181, RGD1565157, Rida, Rnase4, Rnaset2, Rnls, Rpl10, Rpl12, RT1-Da, Samm50, Sc5d, Sccpdh, Sdhb, Serpina3c, Serpina3m, Serpind1, Sigmar1,
Slc10a1, Slc19a2, Slc22a18, Slc25a25, Slc25a30, Slc2a2, Slc37a4, Slc66a2, Slc7a9, Slco1a1, Snrnp25, Sparc, Spp2, Srd5a1, Stac3, Stard10, Stmp1, Stt3b, Sult1a1, Sult1e1, Sult2a1, Sumo3, Sypl1, Tacr1, Tbca,
Tent2, Tmbim6, Tmed7, Tmem135, Tmem14c, Tmem256, Tmem50a, Tsc22d1, Tst, Txndc15, Ugt2b15, Uqcrh, Urod, Use1, Vkorc1, Wfdc2, Yipf1, Zfp36l1, Znrf1
